Set: CPC014 SKB 24H-genistein-10.0
Species: Homo sapiens
Database: Enrichr library LINCS L1000 Chem Pert
Set type: genes differentially expressed after treatment with a drug or compound
Resource: https://clue.io/

Up-regulated or higher (20):
PIP4K2C, COPS3, ARHGAP35, EHD1, ATP6V1E1, RASGRP2, BEX4, DDX23, ATXN7L1, APOC4, SNHG20, ADD3, BCLAF1, BAIAP2, PPP1R17, CASKIN2, ATP6V1D, AAGAB, BABAM2, ADAP2

Down-regulated or lower (47):
COPS8, NUP210, LMF2, DRD1, FLT1, KRT5, IDH3A, ALDH7A1, P2RY2, DBR1, NPAS2, P2RY13, ITCH, HNRNPH2, ATP2A3, TLR5, PRKX, TUBB4B, CMAS, LARP1, MAPKBP1, MTCL1, FLNA, GMNN, TM6SF1,
HSPG2, PPIL2, ATP6V0A1, PSMD10, SNX11, NCAPD3, LAMP2, CEP85, RBCK1, KARS1, DENND3, COPS7B, KIR3DL1, ASIC2, NUP188, KBTBD2, PLEKHH3, KCNJ13, HAVCR1, AIF1, MOG, ADAM17
